Gene list: 4-Benzylpyridine
Species: Homo sapiens
Database: Harmonizome dataset DeepCoverMOA Drug Mechanisms of Action
Link: https://pubchem.ncbi.nlm.nih.gov/compound/16458
Set type: drug perturbation
Association: gene-small molecule associations by differential expression of gene following small molecule perturbation
Measurement: protein expression by mass spectrometry

High expression (100):
DIPK1B KMT2B CHST12 CROCC2 YPEL5 NR1D2 BBS9 AFAP1L1 ARNT2 ANKRD10 HPX TRIM11 MED30 WDR20 LOXL2 ACVR1B ZNF805 PRAME COL2A1 PPM1L TTYH3 IFT70A RBM48 SUPT3H ALG13
PIP4P2 SLC6A9 SLC10A4 TRIM8 ATG101 H1-6 NR1H2 AASDH RGS12 SARDH HECA CCPG1 COPRS RUNX2 COL6A6 ZNF28 DOHH TFAP2E VWA5B2 SET PIGA ELFN1 CACNA2D2 TTC39A PPP1R15B
TET2 CCNY BACH2 SEMA6B TTLL4 NME4 AGTPBP1 HEMK2 NEK3 FGFR1OP2 UBE2L6 MAGEA6 C6orf47 HKDC1 ZNF711 SEC14L4 AMDHD1 FN1 NUDT14 TARS3 PEX2 RPP21 KCTD5 SNX21 TAF1D
TRAK1 AHI1 RNF220 NPHP1 ASTE1 UNC13B MRM1 MAST4 ARHGEF28 PPP1R2B ALG10B FIS1 FKBP1A MADD CBY1 PIK3AP1 ZNF511 RPL27 DDX11 CHST3 NOP10 RPE DIXDC1 KATNIP CYBC1

Low expression (100):
- CA8 (carbonic anhydrase 8 (inactive))
- BFAR (bifunctional apoptosis regulator)
- PLEKHA3 (pleckstrin homology domain containing A3)
- F8A1 (coagulation factor VIII associated 1)
- TOMM40L (translocase of outer mitochondrial membrane 40 like)
- AGAP1 (ArfGAP with GTPase domain, ankyrin repeat and PH domain 1)
- TRMT2B (tRNA methyltransferase 2B)
- ZC3H10 (zinc finger CCCH-type containing 10)
- ATG4A (autophagy related 4A cysteine peptidase)
- AZGP1 (alpha-2-glycoprotein 1, zinc-binding)
- WDR19 (WD repeat domain 19)
- LRRC46 (leucine rich repeat containing 46)
- IER3IP1 (immediate early response 3 interacting protein 1)
- LYPD3 (LY6/PLAUR domain containing 3)
- SERINC3 (serine incorporator 3)
- NFKBIL1 (NFKB inhibitor like 1)
- MISO1 (mitochondrial inner membrane subdomain organizer 1)
- GLRX5 (glutaredoxin 5)
- HAL (histidine ammonia-lyase)
- FGFBP1 (fibroblast growth factor binding protein 1)
- SEC14L1 (SEC14 like lipid binding 1)
- TMUB1 (transmembrane and ubiquitin like domain containing 1)
- SLC38A7 (solute carrier family 38 member 7)
- ZNF160 (zinc finger protein 160)
- ORMDL1 (ORMDL sphingolipid biosynthesis regulator 1)
- KLHL23 (kelch like family member 23)
- SEZ6L2 (seizure related 6 homolog like 2)
- EWSR1 (EWS RNA binding protein 1)
- AP5B1 (adaptor related protein complex 5 subunit beta 1)
- SERINC1 (serine incorporator 1)
- RASGRP2 (RAS guanyl releasing protein 2)
- TRIM35 (tripartite motif containing 35)
- CAPRIN2 (caprin family member 2)
- HOMEZ (homeobox and leucine zipper encoding)
- SMOX (spermine oxidase)
- PKHD1L1 (PKHD1 like 1)
- DOP1A (DOP1 leucine zipper like protein A)
- PEX16 (peroxisomal biogenesis factor 16)
- WNT16 (Wnt family member 16)
- B4GALNT1 (beta-1,4-N-acetyl-galactosaminyltransferase 1)
- OBSL1 (obscurin like cytoskeletal adaptor 1)
- BLOC1S5 (biogenesis of lysosomal organelles complex 1 subunit 5)
- CTSB (cathepsin B)
- KLHL20 (kelch like family member 20)
- GPATCH3 (G-patch domain containing 3)
- SLC9A1 (solute carrier family 9 member A1)
- GAREM1 (GRB2 associated regulator of MAPK1 subtype 1)
- MIF4GD (MIF4G domain containing)
- FABP6 (fatty acid binding protein 6)
- TBC1D13 (TBC1 domain family member 13)
- UQCR10 (ubiquinol-cytochrome c reductase, complex III subunit X)
- FURIN (furin, paired basic amino acid cleaving enzyme)
- SCYL3 (SCY1 like pseudokinase 3)
- RMDN2 (regulator of microtubule dynamics 2)
- KCNN4 (potassium calcium-activated channel subfamily N member 4)
- MYO1G (myosin IG)
- FBXO17 (F-box protein 17)
- CUL7 (cullin 7)
- ATXN1L (ataxin 1 like)
- CILP2 (cartilage intermediate layer protein 2)
- ARMCX5 (armadillo repeat containing X-linked 5)
- NKAPD1 (NKAP domain containing 1)
- UHMK1 (U2AF homology motif kinase 1)
- SLC12A5 (solute carrier family 12 member 5)
- H2AC18 (H2A clustered histone 18)
- BRSK2 (BR serine/threonine kinase 2)
- CEP295 (centrosomal protein 295)
- RGL2 (ral guanine nucleotide dissociation stimulator like 2)
- DGKE (diacylglycerol kinase epsilon)
- CLCN2 (chloride voltage-gated channel 2)
- FZR1 (fizzy and cell division cycle 20 related 1)
- KANK3 (KN motif and ankyrin repeat domains 3)
- UFC1 (ubiquitin-fold modifier conjugating enzyme 1)
- CSGALNACT2 (chondroitin sulfate N-acetylgalactosaminyltransferase 2)
- CCNDBP1 (cyclin D1 binding protein 1)
- SNRNP35 (small nuclear ribonucleoprotein U11/U12 subunit 35)
- UNC13A (unc-13 homolog A)
- KDELR1 (KDEL endoplasmic reticulum protein retention receptor 1)
- KRT222 (keratin 222)
- B9D1 (B9 domain containing 1)
- RNF41 (ring finger protein 41)
- IGFBP5 (insulin like growth factor binding protein 5)
- SNTB1 (syntrophin beta 1)
- RFX3 (regulatory factor X3)
- PDE3B (phosphodiesterase 3B)
- IFITM3 (interferon induced transmembrane protein 3)
- ROBO3 (roundabout guidance receptor 3)
- ZNF503 (zinc finger protein 503)
- HINT3 (histidine triad nucleotide binding protein 3)
- INVS (inversin)
- ACAP3 (ArfGAP with coiled-coil, ankyrin repeat and PH domains 3)
- RBM23 (RNA binding motif protein 23)
- DHTKD1 (dehydrogenase E1 and transketolase domain containing 1)
- ARID5B (AT-rich interaction domain 5B)
- ZDHHC2 (zDHHC palmitoyltransferase 2)
- KDM4B (lysine demethylase 4B)
- ZNRF2 (zinc and ring finger 2)
- DGCR2 (DiGeorge syndrome critical region gene 2)
- SNX29 (sorting nexin 29)
- TMEM94 (transmembrane protein 94)
